Organism: Homo sapiens
Source: Enrichr library LINCS L1000 Chem Pert
Set type: genes differentially expressed after treatment with a drug or compound
Resource: https://clue.io/

Up-regulated or higher (51):
MAGEA3, SLC7A8, PYCR1, RGS1, TGFB3, CD55, ADIRF, DDIT4, RHOV, PYGL, IMPA2, DNAJB6, PMM2, GTF3A, MAGEA6, RXYLT1, CPA3, CIAO3, AARS1, NME4, PCK2, CBS, TST, ARG2, CRTAP,
GALNT6, PSAT1, MME, MXRA5, RHCG, PRUNE2, MYO5C, FHL1, SLC38A1, ASNS, EIF4EBP1, PHGDH, ACSL1, NEAT1, KLK11, GNAI1, H1-0, ADGRG6, COBLL1, CCND1, ABLIM1, TCF7L2, SPINK2, ADGRF5, BEX3,
RAP1GAP

Down-regulated or lower (64):
KRT19, PON2, PSMB9, SOX4, GJA1, IL32, PBK, LRIG1, CLDN3, TGFBI, GLA, EFEMP1, FOSB, CCL20, KRT17, MICAL2, DHRS2, S100A10, EMP1, CCL2, MARCKSL1, CYP1B1, TUBA4A, ADD3, HLA-F,
ENC1, SLC16A3, SERPINE1, LIPG, HLA-B, SLC5A6, CD58, CYCS, TAP1, CFB, KRT7, EGR2, TPM1, STK17A, BIRC3, PDLIM1, SLC39A14, SNAP25, KRT5, C3, HLA-G, TACSTD2, KLF4, APOBEC3B, DSP,
ZBTB18, CXCL8, GLIPR1, PLAT, PSMB8, SLPI, CCND2, EGR3, ZYX, TUBB4B, HSPB1, FAS, IGKV4-1, LTF

Gene list: LJP006 SKBR3 24H-HG-6-64-01-1.11
